Cetirizine
Homo sapiens, Enrichr library Proteomics Drug Atlas 2023

Set type: proteins whose abundance changes after treatment with a compound
Resource: https://www.nature.com/articles/s41587-022-01539-0

Up-regulated or higher (144):
PGPEP1, AP2M1, CHST3, LMNA, KLHDC3, KMT2B, DEPDC1B, MTCH2, HTT, MKRN1, RPL37A, ARHGEF35, PRAME, WDR90, KHDRBS1, CARNMT1, TRABD, DNAH6, SYBU, TIMM10B, YPEL5, SLC29A1, FASTKD3, MYBPC2, WDFY2,
PLEKHM1, CRY2, DPH6, EPC1, FBXO21, GAREM1, MTA1, ZNF697, HMGB2, PTBP1, RBP7, ZCCHC10, HAPLN3, POLR1D, PIAS3, SLC7A2, PPP1R15B, REEP1, VPS26A, CAV2, NAAA, DISP1, CYB5B, TNFRSF6B, PKHD1,
GREB1, VWA5B2, ADM, YBX3, CNPY3, ZBTB11, TGOLN2, CKS2, PRKACB, SUMO1, LRRC7, CCAR2, BCORL1, DGAT1, HNRNPA2B1, INHBA, NPHP3, AZGP1, LBR, RTL6, FDFT1, NFYA, MRPL46, RHBDD2, EIF4A1,
CD81, OGG1, NAF1, NAGPA, TSN, TTN, ABHD3, MAN2B2, PRKAA2, SDHAF3, F2, FOXD2, AGFG1, HEXA, BET1, RANBP17, UHMK1, SARDH, BRCC3, FBXL3, SH3YL1, HYLS1, IDH3G, TSLIG3B, WDFY3,
PIP, PRDM11, RPS21, PCSK6, SYTL2, LIMK1, BSG, CHCHD6, WWC3, SPEG, AK1, SLC3A2, PSMG1, CCNYL1, FEM1C, TIMP3, FAAP24, IER2, NIP7, PMFBP1, CSNK1G2, PHF13, ERN1, CEP295, POP4,
METAP2, SETD9, UBE2A, UBE3B, BRD7, SFXN4, GSTA1, THAP11, LPIN2, NUDT16, ZNFX1, TRIM25, AP1S2, SET, CLCN5, HGH1, GCAT, AGTRAP, RASSF8

Down-regulated or lower (147):
- ABLIM2 (actin binding LIM protein family member 2)
- AKNA (AT-hook transcription factor)
- APBA3 (amyloid beta precursor protein binding family A member 3)
- APBB1 (amyloid beta precursor protein binding family B member 1)
- APOBEC3F (apolipoprotein B mRNA editing enzyme catalytic subunit 3F)
- ARHGEF6 (Rac/Cdc42 guanine nucleotide exchange factor 6)
- ARL13B (ARF like GTPase 13B)
- ARL4A (ARF like GTPase 4A)
- ARMC5 (armadillo repeat containing 5)
- ASB13 (ankyrin repeat and SOCS box containing 13)
- ATP9B (ATPase phospholipid transporting 9B)
- ATXN1L (ataxin 1 like)
- BBS9 (Bardet-Biedl syndrome 9)
- BDH2 (3-hydroxybutyrate dehydrogenase 2)
- BORCS7 (BLOC-1 related complex subunit 7)
- BTG3 (BTG anti-proliferation factor 3)
- CCDC32 (coiled-coil domain containing 32)
- CD82 (CD82 molecule)
- CDIPT (CDP-diacylglycerol--inositol 3-phosphatidyltransferase)
- CDK3 (cyclin dependent kinase 3)
- CEP112 (centrosomal protein 112)
- CHRD (chordin)
- CHST14 (carbohydrate sulfotransferase 14)
- CLCN2 (chloride voltage-gated channel 2)
- CLIP4 (CAP-Gly domain containing linker protein family member 4)
- COMMD5 (COMM domain containing 5)
- COX6B1 (cytochrome c oxidase subunit 6B1)
- CRELD1 (CRELD disulfide isomerase 1)
- CRELD2 (CRELD disulfide isomerase 2)
- CUX1 (cut like homeobox 1)
- DBNL (drebrin like)
- DENND3 (DENN domain containing 3)
- DESI2 (desumoylating isopeptidase 2)
- DNAL4 (dynein axonemal light chain 4)
- DOLPP1 (dolichyldiphosphatase 1)
- DPYD (dihydropyrimidine dehydrogenase)
- DST (dystonin)
- DUOX1 (dual oxidase 1)
- DUSP14 (dual specificity phosphatase 14)
- EEF1A1 (eukaryotic translation elongation factor 1 alpha 1)
- ERCC6L2 (ERCC excision repair 6 like 2)
- ESYT2 (extended synaptotagmin 2)
- FANCC (FA complementation group C)
- FBXL15 (F-box and leucine rich repeat protein 15)
- FGFR1 (fibroblast growth factor receptor 1)
- GALNT6 (polypeptide N-acetylgalactosaminyltransferase 6)
- GPATCH3 (G-patch domain containing 3)
- GPBP1L1 (GC-rich promoter binding protein 1 like 1)
- GSTO2 (glutathione S-transferase omega 2)
- GTSF1 (gametocyte specific factor 1)
- HECW1 (HECT, C2 and WW domain containing E3 ubiquitin protein ligase 1)
- HLA-F (major histocompatibility complex, class I, F)
- HNRNPA1 (heterogeneous nuclear ribonucleoprotein A1)
- HNRNPK (heterogeneous nuclear ribonucleoprotein K)
- HNRNPU (heterogeneous nuclear ribonucleoprotein U)
- HOXA7 (homeobox A7)
- HSPG2 (heparan sulfate proteoglycan 2)
- IFI30 (IFI30 lysosomal thiol reductase)
- IFIH1 (interferon induced with helicase C domain 1)
- IGFN1 (immunoglobulin like and fibronectin type III domain containing 1)
- JRKL (JRK like)
- KBTBD11 (kelch repeat and BTB domain containing 11)
- KLHL11 (kelch like family member 11)
- KLHL8 (kelch like family member 8)
- LIMK2 (LIM domain kinase 2)
- LRRC58 (leucine rich repeat containing 58)
- LYPD3 (LY6/PLAUR domain containing 3)
- MAP2 (microtubule associated protein 2)
- MAPK8IP3 (mitogen-activated protein kinase 8 interacting protein 3)
- MCRS1 (microspherule protein 1)
- MID2 (midline 2)
- MON1A (MON1 vesicular trafficking associated A)
- MRPL12 (mitochondrial ribosomal protein L12)
- MRPL32 (mitochondrial ribosomal protein L32)
- MTSS2 (MTSS I-BAR domain containing 2)
- MYH1 (myosin heavy chain 1)
- NOP16 (NOP16 nucleolar protein)
- NOTCH3 (notch receptor 3)
- NPM3 (nucleophosmin/nucleoplasmin 3)
- NR2C1 (nuclear receptor subfamily 2 group C member 1)
- NR4A1 (nuclear receptor subfamily 4 group A member 1)
- NSUN4 (NOP2/Sun RNA methyltransferase 4)
- OGFOD2 (2-oxoglutarate and iron dependent oxygenase domain containing 2)
- OTULINL (OTU deubiquitinase with linear linkage specificity like)
- P2RX4 (purinergic receptor P2X 4)
- P3H4 (prolyl 3-hydroxylase family member 4 (inactive))
- PCGF5 (polycomb group ring finger 5)
- PCNX1 (pecanex 1)
- PCYT1A (phosphate cytidylyltransferase 1A, choline)
- PECR (peroxisomal trans-2-enoyl-CoA reductase)
- PEF1 (penta-EF-hand domain containing 1)
- PEX2 (peroxisomal biogenesis factor 2)
- PLA2G12A (phospholipase A2 group XIIA)
- PLPP6 (phospholipid phosphatase 6)
- PRDM16 (PR/SET domain 16)
- PRKCB (protein kinase C beta)
- PRKCG (protein kinase C gamma)
- PROCR (protein C receptor)
- PSEN2 (presenilin 2)
- PXMP4 (peroxisomal membrane protein 4)
- PXN (paxillin)
- RBL2 (RB transcriptional corepressor like 2)
- RFX7 (regulatory factor X7)
- RNF126 (ring finger protein 126)
- RNF135 (ring finger protein 135)
- RXRA (retinoid X receptor alpha)
- SELENOF (selenoprotein F)
- SH3RF2 (SH3 domain containing ring finger 2)
- SLC2A3 (solute carrier family 2 member 3)
- SLF2 (SMC5/6 complex localization factor 2)
- SNX29 (sorting nexin 29)
- SP140 (SP140 nuclear body protein)
- STEAP2 (STEAP2 metalloreductase)
- SYNGAP1 (synaptic Ras GTPase activating protein 1)
- SYT7 (synaptotagmin 7)
- TBC1D32 (TBC1 domain family member 32)
- TCEAL8 (transcription elongation factor A like 8)
- TIGD2 (tigger transposable element derived 2)
- TMCO4 (transmembrane and coiled-coil domains 4)
- TMEM102 (transmembrane protein 102)
- TMEM263 (transmembrane protein 263)
- TMEM39A (transmembrane protein 39A)
- TMEM87B (transmembrane protein 87B)
- TMOD1 (tropomodulin 1)
- TNNC2 (troponin C2, fast skeletal type)
- TPM1 (tropomyosin 1)
- TTC13 (tetratricopeptide repeat domain 13)
- TTC3 (tetratricopeptide repeat domain 3)
- TTC9 (tetratricopeptide repeat domain 9)
- TXNDC15 (thioredoxin domain containing 15)
- UNKL (unk like zinc finger)
- USP27X (ubiquitin specific peptidase 27 X-linked)
- USP43 (ubiquitin specific peptidase 43)
- VGF (VGF nerve growth factor inducible)
- WDR54 (WD repeat domain 54)
- ZBTB4 (zinc finger and BTB domain containing 4)
- ZDBF2 (zinc finger DBF-type containing 2)
- ZDHHC12 (zDHHC palmitoyltransferase 12)
- ZDHHC2 (zDHHC palmitoyltransferase 2)
- ZHX3 (zinc fingers and homeoboxes 3)
- ZKSCAN8 (zinc finger with KRAB and SCAN domains 8)
- ZNF354A (zinc finger protein 354A)
- ZNF436 (zinc finger protein 436)
- ZNF483 (zinc finger protein 483)
- ZNF552 (zinc finger protein 552)
- ZNF653 (zinc finger protein 653)
- ZNF691 (zinc finger protein 691)
